Organism: Homo sapiens
Source: Harmonizome dataset NIBR DRUG-seq U2OS MoA Box Gene Expression Profiles
Set type: drug perturbation
Association: gene-drug perturbation associations by differential expression of gene following drug perturbation
Measurement: gene expression by RNA-seq

Increased expression (20):
RPS21, RPS29, ELOB, RPL35, RPL27, RPLP1, RPL34, UQCR10, ROMO1, MCM4, RPL27A, PPDPF, C19orf33, RAMP3, RPL39, FAU, RPS27, RPL30, RPS28, RPLP2

Decreased expression (7):
- ACD (ACD shelterin complex subunit and telomerase recruitment factor)
- IST1 (IST1 factor associated with ESCRT-III)
- LRRC37B (leucine rich repeat containing 37B)
- HYOU1 (hypoxia up-regulated 1)
- TECR (trans-2,3-enoyl-CoA reductase)
- NFKBIA (NFKB inhibitor alpha)
- RNPS1 (RNA binding protein with serine rich domain 1)

Gene list: AW-16-2259_1uM
Dose=1uM, 6-chloro-3-(3-(dimethylamino)propyl)-2-thioxo-2,3-dihydroquinazolin-4(1H)-one, NOX2 inhibitors targeting CYBB (Novartis, 16384282)
Link: https://pubchem.ncbi.nlm.nih.gov/compound/16384282
